# TSPAN31

Organism: Homo sapiens
Source: CM4AI KOLF21J CRISPRi Gene Perturbation Atlas, Harmonizome

Up-regulated genes (231):
XKRX OR6B1 PCDHGA9 KCNMB1 TMEM81 UCN CCNI2 TLE6 RFPL2 MLC1 KRTAP5-10 NUTM2A B3GNT3 C1orf202 KIF18A VSTM2B INA NME8 HRH1 GOLGA8N KRT86 RAD21L1 PGBD4 XKR7 RBP5
CBX8 PRELP IL40 CYP4F12 TLR4 CLPSL1 P2RX1 GJB3 LDB1 SLC22A7 PCDHB6 CTF1 TACC3 CCR6 BEAN1 SP6 SHBG LIPH MR1 EXOC3L2 ZNF84 FPR2 FUT6 SLC38A8 GABRA4
CPNE3 APOH RAB27B HCRTR1 SULT1B1 CCDC154 MS4A6E NHLRC4 B4GALNT4 NR0B1 TFEC CLEC19A ZNF534 CD96 SPN GYPB PWP1 RAG2 C1QL2 C1orf74 NUGGC SERPINE1 EYA4 CD22 SNAI2
SPMAP2L SCIN SCT PAX8 SPRY3 OR2AG2 NCF4 MRPL32 DRD2 HDAC10 CLEC9A FAM90A1 ANXA13 CA5A ADPRH ABCA3 ENPP3 OTOF ZNF324B EBF1 NAA11 GPR17 PCDHA7 GALNTL5 CFAP65
RPS6KA3 PSME2 COMMD2 ZBTB9 PHOX2A POMC PDK4 SUN3 SIGLEC15 CYP2D6 SDR9C7 ANG LINGO3 RUVBL1 ACADL CALY ARHGEF25 GPR26 EZHIP COL11A2 RSPH6A CFI SULT1A4 CLIP4 CFAP126
ELFN2 ZC3H11B LEAP2 DEXI TSHZ1 UMOD IFI35 IL33 SNURF ELF4 ZMYND15 IZUMO4 CYP2E1 KLHL1 SVEP1 CCDC17 C3orf85 SCN2A SPDYE18 PNISR PNPLA5 PRXL2C H3-7 SMIM23 ADGRL4
SCARA5 FBXW9 LRRC61 BLVRA OSR1 GPR4 HPX TNNI2 SHFL RASSF10 EDN1 MSTO1 LARP4B SRSF2 ANAPC2 LOC124903372 CIROP TMEM86A USP30 OR10A2 P2RY11 CCR9 IL22RA1 ZFTRAF1 IFIT2
ACSL5 CD300E BARX1 ANKS4B OCM VWA3B RAB44 SLC22A24 GNGT1 CTTNBP2NL SLCO1C1 CIMIP2B PLCD4 NDUFAF5 HYPK OPTC EIF4H PATE1 SPINK14 JSRP1 DUSP9 GPR37L1 RAD51AP2 ABHD1 IL17B
KCNH3 ADAD2 FGF20 DMRT1 CNTN5 FRG2C S100A14 GREP1 OLAH FCGR3A DLX2 CMPK2 USP11 KCNA2 BNC1 HYKK FMO3 KLHL34 ZDBF2 NOD2 RNASE1 ZC2HC1B UTS2B OXLD1 JAG1
TSSK6 DDIT3 METTL9 ABCC3 SPDYE2B MCHR1
